Organism: Homo sapiens
Source: Harmonizome dataset Tahoe Therapeutics Tahoe 100M Perturbation Atlas
Set type: drug perturbation
Association: gene-drug perturbation associations by differential expression of gene following drug perturbation
Measurement: gene expression by RNA-seq

Increased expression (100):
- BAIAP2L1 (BAR/IMD domain containing adaptor protein 2 like 1)
- AKAP12 (A-kinase anchoring protein 12)
- ERO1A (endoplasmic reticulum oxidoreductase 1 alpha)
- ARPC1B (actin related protein 2/3 complex subunit 1B)
- PTMA (prothymosin alpha)
- ESYT2 (extended synaptotagmin 2)
- PABPC1 (poly(A) binding protein cytoplasmic 1)
- VIM (vimentin)
- NDRG1 (N-myc downstream regulated 1)
- HMGA1 (high mobility group AT-hook 1)
- PTPRR (protein tyrosine phosphatase receptor type R)
- PSD3 (pleckstrin and Sec7 domain containing 3)
- FAM13A (family with sequence similarity 13 member A)
- ERRFI1 (ERBB receptor feedback inhibitor 1)
- GPRC5A (G protein-coupled receptor class C group 5 member A)
- FNDC3B (fibronectin type III domain containing 3B)
- UBA6 (ubiquitin like modifier activating enzyme 6)
- FAM3C (FAM3 metabolism regulating signaling molecule C)
- S100A4 (S100 calcium binding protein A4)
- ITGA6 (integrin subunit alpha 6)
- S100A10 (S100 calcium binding protein A10)
- ZFP36L1 (ZFP36 like 1 zinc finger CCCH-type)
- PERP (p53 apoptosis effector related to PMP22)
- RPS6 (ribosomal protein S6)
- PARP8 (poly(ADP-ribose) polymerase family member 8)
- SERPINB1 (serpin family B member 1)
- GAPDH (glyceraldehyde-3-phosphate dehydrogenase)
- MUC17 (mucin 17, cell surface associated)
- RPL35A (ribosomal protein L35a)
- KCMF1 (potassium channel modulatory factor 1)
- PPARG (peroxisome proliferator activated receptor gamma)
- VCAN (versican)
- ARHGAP5 (Rho GTPase activating protein 5)
- FAM107B (family with sequence similarity 107 member B)
- BZW1 (basic leucine zipper and W2 domains 1)
- KCNK1 (potassium two pore domain channel subfamily K member 1)
- RPLP0 (ribosomal protein lateral stalk subunit P0)
- TNFRSF6B (TNF receptor superfamily member 6b)
- ARHGAP29 (Rho GTPase activating protein 29)
- PGK1 (phosphoglycerate kinase 1)
- ARPC1A (actin related protein 2/3 complex subunit 1A)
- S100A6 (S100 calcium binding protein A6)
- LPGAT1 (lysophosphatidylglycerol acyltransferase 1)
- PLEKHA1 (pleckstrin homology domain containing A1)
- F3 (coagulation factor III, tissue factor)
- TBC1D8 (TBC1 domain family member 8)
- DPY19L1 (dpy-19 like C-mannosyltransferase 1)
- RAB6A (RAB6A, member RAS oncogene family)
- EEPD1 (endonuclease/exonuclease/phosphatase family domain containing 1)
- UBE2B (ubiquitin conjugating enzyme E2 B)
- FOSL1 (FOS like 1, AP-1 transcription factor subunit)
- JMJD1C (jumonji domain containing 1C)
- RICTOR (RPTOR independent companion of MTOR complex 2)
- ADAM9 (ADAM metallopeptidase domain 9)
- RPL12 (ribosomal protein L12)
- FTH1 (ferritin heavy chain 1)
- SLK (STE20 like kinase)
- RNASE1 (ribonuclease A family member 1, pancreatic)
- S100A11 (S100 calcium binding protein A11)
- PRAG1 (PEAK1 related, kinase-activating pseudokinase 1)
- ARHGAP42 (Rho GTPase activating protein 42)
- CSTB (cystatin B)
- USP3 (ubiquitin specific peptidase 3)
- KTN1 (kinectin 1)
- TMBIM1 (transmembrane BAX inhibitor motif containing 1)
- INSIG2 (insulin induced gene 2)
- LY6E (lymphocyte antigen 6 family member E)
- XPO1 (exportin 1)
- PPDPF (pancreatic progenitor cell differentiation and proliferation factor)
- SEMA4B (semaphorin 4B)
- KLK10 (kallikrein related peptidase 10)
- CDCP1 (CUB domain containing protein 1)
- ITGAV (integrin subunit alpha V)
- MAP3K2 (mitogen-activated protein kinase kinase kinase 2)
- ADAM17 (ADAM metallopeptidase domain 17)
- ARRDC3 (arrestin domain containing 3)
- OGA (O-GlcNAcase)
- EPS8 (EGFR pathway substrate 8, signaling adaptor)
- RBPJ (recombination signal binding protein for immunoglobulin kappa J region)
- TMEM123 (transmembrane protein 123)
- BHLHE40 (basic helix-loop-helix family member e40)
- PTBP3 (polypyrimidine tract binding protein 3)
- OPTN (optineurin)
- RPS20 (ribosomal protein S20)
- GPCPD1 (glycerophosphocholine phosphodiesterase 1)
- WASF2 (WASP family member 2)
- RNF145 (ring finger protein 145)
- EIF1 (eukaryotic translation initiation factor 1)
- FERMT1 (FERM domain containing kindlin 1)
- TMEM41B (transmembrane protein 41B)
- ANLN (anillin, actin binding protein)
- GCNT3 (glucosaminyl (N-acetyl) transferase 3, mucin type)
- BAZ2A (bromodomain adjacent to zinc finger domain 2A)
- SLTM (SAFB like transcription modulator)
- MXI1 (MAX interactor 1, dimerization protein)
- PLAG1 (PLAG1 zinc finger)
- SERTAD2 (SERTA domain containing 2)
- CYB5B (cytochrome b5 type B)
- PNISR (PNN interacting serine and arginine rich protein)
- CD9 (CD9 molecule)

Decreased expression (100):
- UBC (ubiquitin C)
- LAMB3 (laminin subunit beta 3)
- FLNB (filamin B)
- AHNAK (AHNAK nucleoprotein)
- SMURF1 (SMAD specific E3 ubiquitin protein ligase 1)
- ZSWIM6 (zinc finger SWIM-type containing 6)
- PARD3 (par-3 family cell polarity regulator)
- DOCK5 (dedicator of cytokinesis 5)
- RABGEF1 (RAB guanine nucleotide exchange factor 1)
- ITGA2 (integrin subunit alpha 2)
- MAP4K4 (mitogen-activated protein kinase kinase kinase kinase 4)
- MCL1 (MCL1 apoptosis regulator, BCL2 family member)
- PDLIM5 (PDZ and LIM domain 5)
- PLEC (plectin)
- EXT1 (exostosin glycosyltransferase 1)
- RASAL2 (RAS protein activator like 2)
- PMM2 (phosphomannomutase 2)
- LMTK2 (lemur tail kinase 2)
- DHRS9 (dehydrogenase/reductase 9)
- APLP2 (amyloid beta precursor like protein 2)
- HNRNPA2B1 (heterogeneous nuclear ribonucleoprotein A2/B1)
- HERC4 (HECT and RLD domain containing E3 ubiquitin protein ligase 4)
- ITGB1 (integrin subunit beta 1)
- AKAP13 (A-kinase anchoring protein 13)
- TRRAP (transformation/transcription domain associated protein)
- HSP90AB1 (heat shock protein 90 alpha family class B member 1)
- VMP1 (vacuole membrane protein 1)
- SLC35F3 (solute carrier family 35 member F3)
- PIP4K2A (phosphatidylinositol-5-phosphate 4-kinase type 2 alpha)
- MYH9 (myosin heavy chain 9)
- ACTN4 (actinin alpha 4)
- CORO1C (coronin 1C)
- GREB1L (GREB1 like retinoic acid receptor coactivator)
- ASPH (aspartate beta-hydroxylase)
- SAMD4A (sterile alpha motif domain containing 4A)
- EFNA5 (ephrin A5)
- THSD4 (thrombospondin type 1 domain containing 4)
- ASAP2 (ArfGAP with SH3 domain, ankyrin repeat and PH domain 2)
- SMAD3 (SMAD family member 3)
- EZR (ezrin)
- IGFBP3 (insulin like growth factor binding protein 3)
- ABL2 (ABL proto-oncogene 2, non-receptor tyrosine kinase)
- CALM2 (calmodulin 2)
- TPM3 (tropomyosin 3)
- HDAC9 (histone deacetylase 9)
- TRIP12 (thyroid hormone receptor interactor 12)
- CTNNA1 (catenin alpha 1)
- USP34 (ubiquitin specific peptidase 34)
- HDLBP (high density lipoprotein binding protein)
- RPS27A (ribosomal protein S27a)
- TXNRD1 (thioredoxin reductase 1)
- CALU (calumenin)
- ABTB2 (ankyrin repeat and BTB domain containing 2)
- TJP1 (tight junction protein 1)
- FMNL2 (formin like 2)
- ZFAND3 (zinc finger AN1-type containing 3)
- IQGAP1 (IQ motif containing GTPase activating protein 1)
- RAPH1 (Ras association (RalGDS/AF-6) and pleckstrin homology domains 1)
- LARP4B (La ribonucleoprotein 4B)
- PTK2 (protein tyrosine kinase 2)
- ABTB3 (ankyrin repeat and BTB domain containing 3)
- ETS1 (ETS proto-oncogene 1, transcription factor)
- NABP1 (nucleic acid binding protein 1)
- LAMC2 (laminin subunit gamma 2)
- HAPSTR1 (HUWE1 associated protein modifying stress responses)
- APP (amyloid beta precursor protein)
- RAB7A (RAB7A, member RAS oncogene family)
- BLZF1 (basic leucine zipper nuclear factor 1)
- INTS6 (integrator complex subunit 6)
- CFLAR (CASP8 and FADD like apoptosis regulator)
- RBM39 (RNA binding motif protein 39)
- HSPA5 (heat shock protein family A (Hsp70) member 5)
- PALM2AKAP2 (PALM2 and AKAP2 fusion)
- EGFR (epidermal growth factor receptor)
- RALY (RALY heterogeneous nuclear ribonucleoprotein)
- GULP1 (GULP PTB domain containing engulfment adaptor 1)
- OXSR1 (oxidative stress responsive kinase 1)
- PPARD (peroxisome proliferator activated receptor delta)
- HSP90AA1 (heat shock protein 90 alpha family class A member 1)
- SEC31A (SEC31 homolog A, COPII component)
- ZCCHC7 (zinc finger CCHC-type containing 7)
- CDK13 (cyclin dependent kinase 13)
- UAP1 (UDP-N-acetylglucosamine pyrophosphorylase 1)
- SND1 (staphylococcal nuclease and tudor domain containing 1)
- AGAP1 (ArfGAP with GTPase domain, ankyrin repeat and PH domain 1)
- SEPTIN10 (septin 10)
- SGMS2 (sphingomyelin synthase 2)
- KRT8 (keratin 8)
- SEPTIN9 (septin 9)
- TM4SF1 (transmembrane 4 L six family member 1)
- ZFC3H1 (zinc finger C3H1-type containing)
- HIVEP2 (HIVEP zinc finger 2)
- EEF2 (eukaryotic translation elongation factor 2)
- UBR4 (ubiquitin protein ligase E3 component n-recognin 4)
- TGM2 (transglutaminase 2)
- BCL2L1 (BCL2 like 1)
- ARIH1 (ariadne RBR E3 ubiquitin protein ligase 1)
- MYO5B (myosin VB)
- FUS (FUS DNA/RNA binding protein)
- BMP6 (bone morphogenetic protein 6)

Set: Carbidopa (monohydrate)_AsPC-1
Carbidopa (monohydrate) perturbation in AsPC-1 cell line (Tahoe Therapeutics)
